Organism: Homo sapiens
Source: Harmonizome dataset LINCS L1000 CMAP CRISPR Knockout Consensus Signatures
Set type: gene perturbation
Association: gene-gene associations by differential expression of gene A following perturbation of gene B
Measurement: gene expression by L1000 assay

Increased expression (250):
RPS4Y1, NVL, S100A9, BPHL, CNPY3, AQP3, XPO7, DEGS1, SMC1A, CSTA, CYP4B1, TUBB2A, ERBB3, ALOX5AP, COG7, IFI44L, IVNS1ABP, CYP1A1, GRB7, S100A8, NR4A2, DEFB1, CD3D, SHROOM2, MAL,
PRAME, SCGB1A1, LAMP3, NELL2, CCNB1IP1, MX1, RGCC, ZNF395, IFIT1, S100A7, CD99, MUC4, HOXB2, TNFSF10, MAPK1, XCL1, DCTN4, COCH, NFATC3, SPRR1B, IFI44, WDR26, SLC4A1, SYNGR3, ENO2,
CNIH4, CXADR, OAS1, ISG15, KRT1, SLC5A6, ALDH5A1, EXOC5, UBE2E3, RNASE6, KYNU, CCL20, UFC1, KRT13, GPM6B, PLCB1, PRNP, MX2, MNDA, RGS10, SPOCK2, ADRA2A, CD74, SNAP25, TREM1,
OAS2, IL10RB, NCF2, TARBP1, IL2RB, RSL1D1, USP18, TUBB2B, TTC3, GNAS, BCL11B, DAZAP2, LTBP1, OAS3, ACP3, BHLHE40, PPP3CA, PLP2, NFYA, GCFC2, CCL14, HSPB1, GNA13, H2AZ2, BPGM,
LTB, AP1S2, WFDC1, SERINC5, FBXO28, XRCC5, SKAP1, CAPRIN1, CD52, CRELD2, HOXB6, GNMT, CCR7, HOMER2, ALDH3B1, LCP2, SLC2A3, CES1, HLA-DRA, ANKS1B, STEAP1, CD2, AUTS2, GDI2, HSPE1,
SLC1A1, PTPRZ1, CEMIP, CETN2, CD14, TMEM45A, NEFH, SVIL, SNHG32, HAL, PYGL, ARG2, USP15, DHRS3, FOLH1B, SORL1, UBB, ITM2C, SRP72, SSR1, RBMX, ARHGAP15, NR4A3, HOXB7, SELL,
BCL2A1, AQP9, SERPINB8, TMEM185B, CD8A, MAP2K6, WFDC2, OSBPL8, HLA-DQA1, CST7, GPR183, HACD3, SYBU, LY6D, DUSP10, BID, NREP, TNFAIP3, OGDHL, FRS2, MMP8, CTSC, DHRS9, MED6, FAR2,
SERPINB3, MYO1B, LPAR6, MTARC1, BCL11A, DCBLD2, ITGAE, TMEM14B, MRPL42, SLC2A1, FCGR2B, PLGRKT, C11orf58, CCL5, GLO1, DMXL1, LRRFIP1, L1CAM, IFITM1, RBM5, KCTD20, DDIT3, ARL3, DLEU1, CTSS,
PLP1, PRKRA, ADIPOR1, ARPP19, ESD, SC5D, ARG1, SGMS1, UXS1, DDX11, CKAP4, ZNF467, MSH3, RAB38, PIGC, RHOB, C5AR1, SNX13, AOPEP, ITGA4, DBT, ATXN10, HSP90AB1, MAOA, NOTCH3,
HSPA6, PRRG4, ST13, ATXN1, BTG3, MOXD1, NQO2, GCLC, TMPRSS4, IFIH1, MRS2, IL2RG, PIR, PRSS21, MYO5A, TYR, HUWE1, SYT1, B3GNT2, BCHE, MAP3K2, ITPR1, YME1L1, GNAQ, LBH

Decreased expression (248):
EIF5A MT1E DNAJA3 TFF3 PLAAT3 GNA11 XIC AZGP1 HSD17B2 MTCL1 G0S2 SPINK1 MAP7 SCGB2A2 KRT19 NEAT1 MFAP5 KRT8 XYLT1 EFNB2 PRSS3 FABP4 TFF1 MT1H LYN
MT1F SERPINB5 C1R NNMT GPX3 ALDH1A1 CA2 LGALS4 GAL REG1A TNNT1 SCGB1D2 EEF1A2 MT1X SFRP4 H1-0 SLC38A1 AKAP12 TM4SF1 GAS1 COMP COQ8A GOLGA8A MT1G RUFY3
ADIRF SULT1C2 PPARG TPD52 ACADVL CILP FHL1 HEPH BMP2 HMGCS2 INSR CRYAB KRAS CST3 ADAMTS5 DUSP5 AKR1C3 MYBL1 PHACTR2 MT1HL1 CXCL12 KCNJ16 TFF2 MMP7 PMP22
SLC26A3 SPINT2 RTL8C PDLIM5 PPIF OGN CHI3L1 RAB8A REG3A RTN2 SOX9 PDGFRA MYL2 AKR1B10 PDGFRL NRCAM ARHGAP29 RABAC1 PTN TCF4 PROM1 AMIGO2 PLA2G2A VCAM1 PLOD2
KRT23 ACTA1 RGS13 UBE2S TMT1A NPY1R KANK1 RAP2A PDE4DIP SERPINE2 FADS3 GABRP LIPG DDAH1 FABP7 SLC46A3 POSTN NOVA1 AOC1 MGLL ADIPOQ GAS6 ARPC5L PNISR TTYH1
DHRS2 SFRP1 BICC1 PLPP2 COMMD4 MYH2 IGF1 SCG5 PXDN MARCHF3 TCEAL9 DGKZ KLHL41 H1-10 PLSCR4 ENPEP DCN COL14A1 C1S DIO2 PLXNC1 PDZK1 GATA6 SLC39A14 MT1M
CGA CKM TIMM22 EFHD2 OLFM4 RHOBTB3 SDC4 SI ROPN1B SLC4A4 PITX3 SNRNP70 PTPRE AMDHD2 GRIA2 RRAGD TPSAB1 TM4SF4 CDH17 CCL8 VTCN1 TLE4 ZBTB20 CLDN7 ELAPOR1
KLK5 ADO FBLN5 NDUFV1 DMPK DEPTOR UBE2M COL10A1 STC2 ANKRD27 TSC22D2 FNDC3B PLIN1 NFATC1 TST PDLIM3 TAGLN SEMA6A RYR1 ASS1 MYBPC2 CLTB MINK1 SPINK4 MAN2C1
GSTA1 U2AF1 IGFBP5 BASP1 PTP4A3 EHHADH LRP2 GGT1 TNNI2 SPINK2 RASIP1 RNF128 EML3 THOC6 ARGLU1 PFKFB3 CTSE MYBPC1 APOB TSPAN13 CDC20 EHD2 LTBP2 KRT7 SH3GLB2
NAA40 GPAA1 GOLGA8H PDGFD AGPAT2 ANK2 CSRP3 TLE2 UGT2A3 CXCL14 SUB1 ARHGEF7 ANAPC2 ANKRD10 TNFAIP6 TECR TRIO KLF2 FBLN2 PCSK5 MFAP2 PROCR PFKM

Gene list: AMPD2
adenosine monophosphate deaminase 2. The protein encoded by this gene is important in purine metabolism by converting AMP to IMP. The encoded protein, which acts as a homotetramer, is one of three AMP deaminases found in mammals. Several transcript variants encoding different isoforms have been found for this gene. [provided by RefSeq, Apr 2012] (NCBI Entrez Gene Database, 271)
Link: https://ncbi.nlm.nih.gov/gene/271
